ZNF326
Homo sapiens, CM4AI KOLF21J CRISPRi Gene Perturbation Atlas, Harmonizome

Up-regulated genes (222):
PITX3 PAPOLB MYOC TEX19 C22orf31 CCDC85B PCDHGA9 KLRF1 CCR3 ZC3H12C SLC43A2 TSSK6 AQP7 RASAL1 HMSD CKM OR2A12 SLC35G5 SLC51B PROP1 IDH2 PDZRN3 TRPV6 ALDH3B2 UBA1
POLR3B CACNG2 ICAM4 JPH3 KLHL33 GRAMD1C BAHCC1 RASA2 KCNK17 FNDC8 TMPRSS4 UBE2Q2 SLC12A3 ART3 HSPB9 AIRE TSPAN17 SOX18 BCO1 C1orf146 MOGAT3 ADORA3 C11orf91 CA5A LPAR2
CPB1 SLC26A4 OR14A2 PADI4 CCL25 GRIN3B DNAJB13 BTG3 BMP2 SAG PDCD1LG2 CX3CR1 GRXCR1 CCER2 PLEKHG7 PEAK3 PYDC1 KCNC2 PDF FAM81B WNT4 STIM1 EOMES TBR1 TREML1
AKR1B10 KISS1 PRG4 TAS2R46 ACKR1 ZNF460 ACER1 ZNF768 PARPBP ZSCAN5B COG1 S100A14 LPAR4 CCL3L3 UCN3 BPIFB1 MUC19 SKOR2 SLC6A2 TGFBR1 AKR1C2 ECM1 TNFRSF13B VWA3A TGM4
PTP4A1 CELA2A AMN C8orf89 MPO BCL2L1 KRI1 C18orf63 SLC28A2 KRT23 CELA3B NUPR1 SLC38A8 UBE2A FCGBP DAZAP1 RWDD2B PRKAG3 SHISAL2A ERVV-1 C14orf93 FAM177B PLCE1 PLET1 PRTN3
HIGD2B PARP3 PLA2G2C MBLAC1 PIGZ NR1H4 ITGAL GFI1B DLX5 S100B CIROZ RUFY4 KLF4 FAM3D GRXCR2 CLEC12A FAM229A NUFIP1 EMCN CACNA1S ZNF605 HLA-DQA2 ZNF503 IK SPHK1
TUSC1 HGD FAM120C MEP1B GDF7 FAM246C GOLGA8N MRPL33 TPTE DLX1 SPAG6 REN TH OR6A2 MR1 PPM1J NUTM1 CCDC196 DPEP2 MAGIX VAV1 ODAD1 DKK1 CHRND PROSER3
GABRA6 CFAP97D2 H2BC1 POSTN RNASE6 UGT2B4 MCCD1 RASGRF1 KCNJ1 SETSIP KANSL1L AOC3 PRKD2 ZNF225 DNAJC22 NEURL3 ELSPBP1 MEPE CXorf65 LYPLA2 PNRC1 LMNTD1 HLA-DQA1 MB CALHM5
TMEM276-ZFTRAF1 PACSIN2 ZFP57 CXorf58 GRPEL1 PGAP6 PDCD1 SMIM35 VSX1 LIPC HIGD1C FOXS1 MUC1 FBXL8 VSIR CXCR2 GABRD APOBEC3C KCNA2 ALPG RAB6D CHRNB2
